# BRD-K35004659_-666_A375_6.0_h_10.0_um

Organism: Homo sapiens
Source: Harmonizome dataset LINCS L1000 CMAP Signatures of Differentially Expressed Genes for Small Molecules
Set type: small molecule perturbation
Association: gene-small molecule associations by differential expression of gene following small molecule perturbation
Measurement: gene expression by L1000 assay

Increased expression (109):
- 1060P11.3
- ACAA2 (acetyl-CoA acyltransferase 2)
- ADM (adrenomedullin)
- AK4 (adenylate kinase 4)
- ALDOC (aldolase, fructose-bisphosphate C)
- ANGPTL4 (angiopoietin like 4)
- ARHGEF2 (Rho/Rac guanine nucleotide exchange factor 2)
- ARL4A (ARF like GTPase 4A)
- ATF3 (activating transcription factor 3)
- BHLHE40 (basic helix-loop-helix family member e40)
- BNIP3 (BCL2 interacting protein 3)
- BNIP3L (BCL2 interacting protein 3 like)
- BTG2 (BTG anti-proliferation factor 2)
- CD9 (CD9 molecule)
- CDKN1A (cyclin dependent kinase inhibitor 1A)
- CDKN1C (cyclin dependent kinase inhibitor 1C)
- CEBPB (CCAAT enhancer binding protein beta)
- CFD (complement factor D)
- CFH (complement factor H)
- CHIC2 (cysteine rich hydrophobic domain 2)
- COL9A3 (collagen type IX alpha 3 chain)
- DCUN1D4 (defective in cullin neddylation 1 domain containing 4)
- DDIT4 (DNA damage inducible transcript 4)
- DDX3Y (DEAD-box helicase 3 Y-linked)
- DNAJB2 (DnaJ heat shock protein family (Hsp40) member B2)
- DPYSL4 (dihydropyrimidinase like 4)
- DUSP1 (dual specificity phosphatase 1)
- DUSP6 (dual specificity phosphatase 6)
- EEF1A2 (eukaryotic translation elongation factor 1 alpha 2)
- EGLN3 (egl-9 family hypoxia inducible factor 3)
- EGR1 (early growth response 1)
- ENO1 (enolase 1)
- ENO2 (enolase 2)
- F3 (coagulation factor III, tissue factor)
- FABP7 (fatty acid binding protein 7)
- FAM162A (family with sequence similarity 162 member A)
- FEZ1 (fasciculation and elongation protein zeta 1)
- FOSB (FosB proto-oncogene, AP-1 transcription factor subunit)
- G0S2 (G0/G1 switch 2)
- GADD45A (growth arrest and DNA damage inducible alpha)
- GADD45B (growth arrest and DNA damage inducible beta)
- GDF15 (growth differentiation factor 15)
- GLRX (glutaredoxin)
- HAPLN1 (hyaluronan and proteoglycan link protein 1)
- HBEGF (heparin binding EGF like growth factor)
- HILPDA (hypoxia inducible lipid droplet associated)
- HK2 (hexokinase 2)
- IER3 (immediate early response 3)
- IGFBP2 (insulin like growth factor binding protein 2)
- IGFBP3 (insulin like growth factor binding protein 3)
- IGFBP5 (insulin like growth factor binding protein 5)
- ISG20 (interferon stimulated exonuclease gene 20)
- JUN (Jun proto-oncogene, AP-1 transcription factor subunit)
- JUNB (JunB proto-oncogene, AP-1 transcription factor subunit)
- KCNK1 (potassium two pore domain channel subfamily K member 1)
- KDM3A (lysine demethylase 3A)
- KLF10 (KLF transcription factor 10)
- KRT18 (keratin 18)
- KRT23 (keratin 23)
- LGALS4 (galectin 4)
- MDM2 (MDM2 proto-oncogene)
- MT1M (metallothionein 1M)
- MXI1 (MAX interactor 1, dimerization protein)
- MYC (MYC proto-oncogene, bHLH transcription factor)
- NDRG1 (N-myc downstream regulated 1)
- NEFL (neurofilament light chain)
- P4HA1 (prolyl 4-hydroxylase subunit alpha 1)
- P4HA2 (prolyl 4-hydroxylase subunit alpha 2)
- PDGFA (platelet derived growth factor subunit A)
- PDGFRA (platelet derived growth factor receptor alpha)
- PDK1 (pyruvate dehydrogenase kinase 1)
- PFKFB3 (6-phosphofructo-2-kinase/fructose-2,6-biphosphatase 3)
- PGK1 (phosphoglycerate kinase 1)
- PHLDA2 (pleckstrin homology like domain family A member 2)
- PLAU (plasminogen activator, urokinase)
- PLOD2 (procollagen-lysine,2-oxoglutarate 5-dioxygenase 2)
- PMAIP1 (phorbol-12-myristate-13-acetate-induced protein 1)
- PNMA2 (PNMA family member 2)
- PPP1R3C (protein phosphatase 1 regulatory subunit 3C)
- PRSS3 (serine protease 3)
- REG1A (regenerating family member 1 alpha)
- RHOB (ras homolog family member B)
- RIOK3 (RIO kinase 3)
- RNMT (RNA guanine-7 methyltransferase)
- RRAGD (Ras related GTP binding D)
- RUBCNL (rubicon like autophagy enhancer)
- SDC4 (syndecan 4)
- SFN (stratifin)
- SLC25A37 (solute carrier family 25 member 37)
- SLC2A1 (solute carrier family 2 member 1)
- SLC2A3 (solute carrier family 2 member 3)
- SPAG4 (sperm associated antigen 4)
- STC1 (stanniocalcin 1)
- STC2 (stanniocalcin 2)
- TES (testin LIM domain protein)
- TFF3 (trefoil factor 3)
- TFRC (transferrin receptor)
- TMEM176A (transmembrane protein 176A)
- TNFRSF10B (TNF receptor superfamily member 10b)
- TNIP1 (TNFAIP3 interacting protein 1)
- TNS1 (tensin 1)
- TXNIP (thioredoxin interacting protein)
- UPP1 (uridine phosphorylase 1)
- VEGFA (vascular endothelial growth factor A)
- VLDLR (very low density lipoprotein receptor)
- WIF1 (Wnt inhibitory factor 1)
- WSB1 (WD repeat and SOCS box containing 1)
- ZFP36 (ZFP36 zinc finger CCCH-type)
- ZNF589 (zinc finger protein 589)

Decreased expression (33):
AP3D1, AURKA, BIRC5, BMI1, CA12, CCNA2, CCNF, CENPA, CKAP4, COL3A1, DLGAP5, FLRT2, FOXM1, GPNMB, GTSE1, HNRNPA0, HSPA1A, HSPA8, KIF20A, KIF23, KPNA2, MARCKS, MEIS2, PBK, PLXNC1,
PTPN13, RRS1, TACC3, TGFBR3, TIPARP, TOP2A, UBE2S, VRK2
